Organism: Homo sapiens
Source: Enrichr library LINCS L1000 Chem Pert
Set type: genes differentially expressed after treatment with a drug or compound
Resource: https://clue.io/

Up-regulated or higher (94):
AASS ABAT ABCA1 ACTG1 ADCY2 ADCYAP1 ADH5 AFF1 AKAP13 ALDH3A2 ALDOB AMT AMZ2 ANKRD12 AP2S1 ARL4C ASPN ASRGL1 ATAD2 BNC2 BSPRY BTN3A3 C5 CAPRIN1 CASP1
CAT CCL25 CCR3 CDHR1 CEP104 CEP97 CFH CHTOP CIB2 CXCR1 CYP2E1 DAZAP2 DDX3X DICER1 DMWD DOK5 DPM2 DTNB EP300 EPHA3 EPOR EPS8 FN1 FNBP1 FSCN1
HEG1 HEXIM1 HSP90B1 HSPH1 HTR3A IGHM INTS9 ITGA2B ITGB3 KAT7 KHDRBS3 KIF15 KLHL26 MAIP1 MELK MNAT1 NCR1 NOX4 NPBWR2 NR2F6 NREP PGAM1 PHGDH PLXNB2 PMP22
POLR2I PPP1R14B PRB1 PRY PTK2B PTMA RITA1 RPS6KB1 STUB1 SYNGR3 TJAP1 UBE2C WASHC3 XK ZNF586 ZNF821 ZNF83 ZNHIT3 ZRSR2

Down-regulated or lower (63):
ACAD8, ADK, ANAPC5, APRT, ARHGEF17, ARL3, ASPH, ATF4, ATP6V0E1, ATXN2L, B4GALT7, BEND5, BZW1, CALM1, CALR, CAPN1, CCDC33, CD164, CDKN2D, CHD7, COL2A1, CTTN, DAXX, DDX3X, DLK2,
EGFR, ELOC, EYA2, FBXO7, FNDC4, FZD7, GAD2, GNAI3, GRM5, GTF2E2, H2BC5, HLF, IL22RA1, ITSN1, KCNK5, LAMB4, LDAH, LRPAP1, MAPKAPK2, NR1H2, NUS1P3, PDE4DIP, PLEKHH3, PPFIBP2, PPIA,
PPP1R17, PPWD1, PROM1, PSMD9, PVR, RADX, RECK, SPAG7, SPDL1, STAT5B, TMT1A, TP53BP1, TSKU

Set: CPC004 HA1E 6H-pifithrin- ?-10.0
